# MYH10

Organism: Homo sapiens
Source: CM4AI KOLF21J CRISPRi Gene Perturbation Atlas, Harmonizome

Up-regulated genes (252):
ABCA13, ACKR1, ACOX2, ACY3, ADCY3, AKR7A3, AKR7L, ALDH8A1, AOC3, APOH, APOL3, ARHGAP20, ASB15, ASCL2, ATP1A4, ATPAF2, ATXN2L, AXDND1, BAIAP2, C1QTNF2, C1QTNF9, C2CD4A, C2CD4B, C2orf42, C9orf152,
CACNG1, CAPS, CARD14, CARNS1, CCDC17, CCDC192, CCR3, CD3E, CEBPE, CELA2A, CELF6, CEP63, CEP97, CFAP54, CFC1, CGB7, CHAC2, CLDN14, CLDN5, COX6A2, CPZ, CRYAB, CTBP2, CTSA, CYB5R1,
CYP1A1, CYP4Z1, CYSTM1, CYTH4, DAND5, DBH, DGAT2L6, DNAAF10, DNAJB13, DUSP29, DUSP4, DYNLT4, EFCAB14, EGFLAM, EGR3, EIF4E1B, ELOA2, ELOVL3, EMILIN1, EPB41L3, EPPIN, EQTN, ERAP2, ERMN, ETV2,
FADS6, FAF1, FAM90A12, FANCD2, FATE1, FCN1, FCRLA, FGF10, FGF23, FGG, FGR, FIMP1, FLACC1, FPR1, FSCN2, GADL1, GBP2, GBP3, GH1, GIN1, GIPC3, GJA10, GLIPR1L2, GP1BB, GPR6,
GSTA1, H2BC12L, HAS1, HEPACAM, HES3, HIBCH, HMX3, HNF4A, HOXD3, HRG, HSF4, HSPB6, ICA1L, IL19, IL2RA, IL2RB, IL33, IMPG1, JOSD2, KATNIP, KCNJ9, KCNK4, KHNYN, KIF18A, KIF2C,
KLHL10, KRT80, KRTAP10-7, LANCL3, LCMT2, LCP1, LGR5, LIX1, LOC122539214, LOX, LRP8, LRRC66, LRRIQ3, LTF, LUZP4, MAP1LC3C, MB, MBOAT4, MPP4, MROH2A, MRPL14, MYBPHL, MYO16, MYO7A, MYPN,
NACA2, NHLRC1, NICN1, NLRP3, NOBOX, NPIPB8, NPPA, NR1H4, NXF3, NXPH3, NYAP1, OLIG3, OR10A2, OR52P1, OSTN, OXER1, PANO1, PAQR5, PCBP2, PCDH20, PCDHB6, PDE6C, PDS5A, PGLYRP2, PHYH,
PIGM, PKD2L1, PNPLA1, POTEJ, POU2F2, PPIH, PRICKLE4, PROC, PROKR1, PUS1, PWWP2B, RAD54B, RAMACL, RARRES1, RGCC, RNF222, ROM1, RSPH10B2, SCIN, SEMA4F, SERTM1, SH2D3A, SH3BP2, SHISAL2B, SHOX2,
SIX3, SLC28A3, SLC2A7, SLC46A3, SLC5A7, SLCO1C1, SMARCA2, SNTN, SORBS1, SPATA31G1, SPINT4, SPMIP3, SRL, STX11, SULT1C4, SUPT3H, SYT5, TAL2, TBC1D26, TCN1, TEX19, TEX46, TGM1, THEM6, TMEM132D,
TMEM150B, TNS4, TP53INP2, TPPP, TRADD, TRIM77, TSPAN32, TTC16, TULP2, TWIST1, TXLNB, UGT2A1, ULBP1, UMODL1, VCAM1, WASF2, WDR64, WFDC10A, ZBTB12, ZDHHC11B, ZNF154, ZNF441, ZNF556, ZNF730, ZSCAN1,
ZSCAN20, ZYG11A
